Organism: Homo sapiens
Source: Enrichr library LINCS L1000 Chem Pert
Set type: genes differentially expressed after treatment with a drug or compound
Resource: https://clue.io/

Up-regulated or higher (11):
ZWINT, NOTCH1, CCKAR, CRBN, BLM, CACYBP, BAHCC1, ATP6V1C1, DSG2, HBB, BATF

Down-regulated or lower (4):
IDUA, MYOZ1, RNMT, PREPL

Gene set: CPC014 MCF7 6H-v2264-10.0
